# NOX1 knockdown 96h MCF7

Organism: Homo sapiens
Source: Enrichr library L1000 Kinase and GPCR Perturbations
Set type: genes differentially expressed after knockdown, knockout, mutation or overexpression of the named gene
Resource: https://clue.io/

Up-regulated or higher (300):
OPN1SW, CFAP43, NOS3, HAND1, CABP5, MAST2, MACF1, HCRTR2, CORT, RFX1, ATP6V1C1, RRAGB, TAAR5, BPESC1, RGS12, MZF1, IL18BP, FBXW10B, H3C6, TMEM134, MAGEB3, IFNA21, URI1, SNX2, ZNF287,
GALT, SCARB1, PKD2L1, NAG18, ACKR3, PCDH11Y, MVP, CCDC144A, DRICH1, H2AC15, VAV3, ZNF224, INE1, SLC16A7, TFE3, ZKSCAN8, RBP4, MICOS10P1, GATB, NCOA3, ZNF154, ADGRV1, CLEC1A, SSX3, PMS2P4,
LCOR, MTRF1L, TAF1, TIMP3, CHRNE, BRAF, DNASE1, CLN8, BRD7P3, RPAIN, IGSF9B, PRMT7, MYEF2, HECW1, SRSF8, CSHL1, YTHDF3, SNRPN, AMELX, TFPT, VDAC1, ADCYAP1R1, MBD1, SPATA31F2P, IFNA4,
TCF3, ZNF549, FCF1, CFAP74, CBX6, ZNF221, KRT7, ARHGEF9, GRM2, WTAP, CRHR1, THBD, L3MBTL1, CYRIB, EXOSC7, PSG11, ZNF331, DMWD, WRNIP1, GRAMD1B, CHRNG, PTENP1, KIAA0753, COX7C, TBX5,
DLG4, BAZ2A, FAABTP, GLT8D2, LAS1L, SLC33A1, PCK2, KLHL28, SCO2, PHF7, DAB1, AURKC, OR7E19P, ADAT1, NANOG, MRPL24, CDC14A, DNAH9, ZC2HC1A, CHRNB4, PCDHA5, ZNF79, KCNE2, LOC441204, IL1A,
SFI1, SLC25A30, TAS2R8, ST8SIA1, BCORL1, ATRX, NECAB2, AGBL3, LGALS13, ANXA13, RFX3, JUN, KCNJ5, SPRING1, VEZT, FSTL4, WNT2B, HRH4, CAMK1G, SLC6A2, H2AC18, COQ7, TTI1, ASPHD1, GPR12,
CCL13, MED22, SAXO6, SLC10A2, CADM3, FAM76A, MFF, MST1L, ZNF674, CNOT4, MAK, BTN2A2, DDIT4, RALGDS, TRPM3, H4C4, CHMP5, H2AC13, NR5A1, RASGRP2, LOC51145, MAGOH2P, ARHGEF6, H2BC13, RYR2,
GPR75, RHOBTB2, NEMF, KCNV1, PCDHGA1, KIAA1654, PDXDC1, PMCHL1, VPS53, CEP97, GNB1, MYO7A, HRH2, PROZ, PPP4R3A, LOC100287590, GUCA1A, SLC4A10, KSR1, EDA, TSC2, IFNA16, RTN4, ALPK1, CACNA1G,
LRRC19, CD80, TUT4, MS4A5, RPE65, ITGAX, PDE6H, BICDL1, NAT8, OR11A1, RAB9BP1, EEF1AKMT2, MPI, ZNF500, MEF2D, PIK3R3, PDYN, SYNGR1, CDK5RAP3, KRT19P2, LTC4S, GPSM3, TPT1, SOX30, PCDHGB6,
PCDHGC3, CD1C, HNRNPA3P1, PRPS1L1, LOC100505960, LARP7, DLL3, LINC00837, TREX1, CLCA3P, CLOCK, EFR3B, KDM8, GRIA3, PPFIA2, CCDC170, PHF20L1, BAIAP3, DDR1-DT, CALCR, DPP6, NPHP4, ANXA2P3, A4GNT, CDC50A,
ZNF223, ZNF692, PHF14, TRPC5, SETDB1, MGC2752, ZER1, GFOD1, KALRN, CEP164, ZNF337, CAMK2A, VIP, MREG, HADHB, KCNJ13, BBC3, PLXNB2, ST8SIA5, LOC100287387, MED12, RPGR, MAP3K8, TNN, N4BP2L2-IT2,
UBQLN3, KCNK5, ZBBX, CARD9, DENND6B, QTGAL, DCC, ADAM18, CEBPZ, XCR1, RAB40A, KIAA1614, CCZ1B, CACFD1, OR7A10, CFAP45, RAVER2, MTCL2, PIAS2, CBFA2T3, VAMP2, ADRA1A, OXT, PRO2012, PPP2R2B

Down-regulated or lower (300):
MPP3 ZNF16 DDX19A EIF5A2 FOXE3 SLC4A5 SLC25A44 PADI4 LARS2 ADPRH PSMC3IP USP22 CRTAM TPSAB1 CHRND PAQR4 TEDC2 NAGK ADRB2 SLAMF1 P4HTM RPL21 SLC67A2 PPWD1 KIAA1661
GPATCH8 HTR1A FASTKD4 FRS3 WDCP CACNG1 ETV5 MOCS3 AGK SETD4 KANSL3 SPR SNAP91 HOXA1 NUP160 CENPI NUDT7 RIPOR1 OR3A2 FAM13B CCDC9 ATP6V0A2 TYRO3 THNSL2 SCG2
GDAP2 KCNC3 MRPL20 SMAD9 INS TRAIP RPS3A TMEM209 ARMH3 TXNL4B SAR1B MALT1 KLHL12 HSPB7 SLC35C1 S100A5 CISD1 RRM1 WDR70 NUBPL CHAF1B IMMT STAM2 NUDT1 PLEKHM2
PCNA HTR1D TRIM48 GPR161 VAMP3 PNLIPRP1 PA2G4 DAPK2 IL11RA MAP2K2 CR1 BNIP1 LOC400084 S1PR4 SIRPB1 LOC440434 SENP2 RANBP10 NKX2-8 LRRC75B NF1 COX10 P4HA2 KDM4D ZFR2
MTNAP1 EXO1 KDM3B IL9 IL13 DDT SLC10A1 TM4SF1 VPS33B CSTF2 ITGAE LOC440792 STX11 C9 GSN-AS1 TMEM214 ERAP2 MBP TMPRSS3 PCYT1A GRM3 MFAP3 PMP22 GRIN2D MRM1
RHO PTPN21 UBOX5 MYL6B SGCB UBE2D4 CCDC85B CDK4 HGFAC HJURP MTARC1 SLC25A12 KRT81 EXOG LIMK1 DPEP1 C9orf78 WDR62 KANK1 REST ZNF273 PARL FAM120C RBBP9 WAS
ERC1 BDH1 LIG3 NEUROD2 GFRA3 DKK4 FANCC PLCG1 ELAC1 GSC2 PDCD11 TAF1A EGLN2 SLC25A40 PCLAF CYP2A13 CNIH3 CDC25A HADHA SHCBP1 CYB5R4 FUT5 BIRC5 RETN LY6G6D
CDC25C MAP3K9 E2F1 RASSF7 IPO7 ZNF426 TRPV1 ITGAV HOXD13 CDK7 SLC26A4 TMEM127 MSH6 PAK2 AHCTF1 KRT76 RERGL ERAL1 MST1 GRM8 GINS3 PLEKHA1 GEMIN2 UBE2D1 HDGFL3
DIAPH1 HOMER1 PARVB MMP25 MKLN1 SPTAN1 SSX2IP TOP3A CHAF1A CACNA2D1 ZNF200 RIMS1 RNF6 GMPR2 HRG SEC14L4 DSCC1 PON1 TRIM33 GABRA6 RAF1 TBC1D1 MINAR1 PKN1 RNF8
SUPT6H TRIM26 CENPN ESD NOL9 LPAL2 PLOD3 RECQL4 STX10 SMPD1 FKBPL DTL SDAD1 PLA2G3 HMGCS1 HS2ST1 CHRNB1 CCDC33 LARP6 CTDNEP1 PLK4 PRR16 KRT33B PYY2 RP2
STMN2 DPEP3 HEATR1 NTHL1 ICMT CDH20 PTGDR CLDN5 MYH3 ATP2A3 PI4KB TIMELESS CDC42 MTMR10 PDLIM4 KCNJ12 SLC37A4 ORC5 MORC2 HARS1 TYMS CDK5R1 YY2 PALB2 GTF2IRD1
NAP1L1 GABPA ITGB8 BUB1 GIP KIF20B MROH9 DOCK4 ZNF286A MAVS FBXO5 PCDHA3 CSTF1 NFKB2 WDR77 HPX ANAPC1 MBTPS2 MUTYH AGO3 CAMKK2 RUNX2 CLASP2 PDX1 TRAPPC9
